CPC001 PC3 6H-ici-185,282-10.0
Homo sapiens, Enrichr library LINCS L1000 Chem Pert

Set type: genes differentially expressed after treatment with a drug or compound
Resource: https://clue.io/

Up-regulated or higher (38):
RREB1, IL6ST, KAT8, IGHM, DTNA, ATP1B1, ZKSCAN5, REEP4, ZNF783, ALDOA, TAPBPL, AOX1, NPEPL1, ENPP1, IL16, DBI, CLIP1, DBP, HAVCR1, ISL1, PLEKHH3, DNMT1, CYP2E1, IMPG1, CDC14B,
RPA1, HLA-DRA, NTRK2, NCR3, SFRP1, ZNHIT2, ZNHIT6, NRIP3, INTS9, CEBPZ, CHAC1, MARS1, COPZ1

Down-regulated or lower (13):
ALDH6A1, BABAM2, BCR, CAPN6, CIB2, CLDN18, CLDN7, CYP2A7, DCTN5, DUT, GFAP, RSRP1, ST7
